PBXIP1
Homo sapiens, Harmonizome dataset CM4AI KOLF21J CRISPRi Gene Perturbation Atlas

pre-B-cell leukemia homeobox interacting protein 1.  (NCBI Entrez Gene Database, 57326)

Set type: gene perturbation
Association: gene-gene perturbation associations by differential expression of gene A following perturbation of gene B
Measurement: gene expression by RNA-seq

Increased expression (237):
GOLGA7B, AGTR1, SRMS, MYBPHL, TNFRSF13B, FGD2, ZNF492, MS4A4E, HES7, HES5, ABHD16B, SLC6A18, RNF17, TNFRSF14, TEX101, PCDHA2, ATP13A5, RGS9BP, FAM3D, MS4A6E, SRL, GJA9, HLX, CASP4, HBA1,
DPPA3, S100A9, GNRH2, TAS2R13, ACOT12, MRC1, CPLX4, PRR29, SPAG6, KIAA1755, TTLL8, CRX, MBD3L3, SIGLEC7, SIGLEC5, FABP2, TAL1, GIMAP5, ABCG5, C3orf22, TMEM217, KCNE1, RAMP3, OR9H1, SLC7A13,
TMOD4, OR6N1, AVPR1A, LTB4R2, GPR35, ALX4, SPI1, HOXC13, COXFA4L3, CAVIN2, H2BC1, CPNE8-AS1, NPIPA6, GSG1L2, CFAP299, H1-8, DIPK1C, PCARE, CCN3, VSIR, SQOR, TBC1D3L, SLC2A5, ZAR1L, SAMD11,
IL1R2, SAA2, C7orf57, SASH3, OR2L2, AWAT1, TLR1, NHLRC4, MSGN1, SYT15, RSPH4A, ADRB3, SLC25A2, ASB4, FOXC1, OR51M1, IMPG2, KHDC1L, F5, KL, NHLRC1, PCDHGA11, RNF222, TSNAXIP1, MR1,
SYNE3, KCNS1, AQP9, GLT1D1, SLC6A13, CPA3, IL36R, TIGIT, DES, DEFB134, AMER3, EPX, PRR15L, DNAJC22, TSPAN32, GPR50, GNG8, GABRD, PCDHGA2, SERPINA5, VWA3B, TCAP, GPR150, POU4F1, OPTC,
ABI3, WNT4, DRC7, FCER1G, GALNTL5, PGR, IBSP, ISLR, IL19, TIPE2, ITGA10, ANKRD55, FCRL4, PLA2G12B, SIGLEC16, OTOP2, HSPB2, CD80, PITX2, FOXP3, PITX1, CIB4, ZC2HC1B, CD22, GRM6,
DSPP, TEX38, RBP4, A1CF, ANGPTL5, PRG2, MAGEA12, ZNF396, DHRS9, TPH1, TMEM215, FGF16, GPBAR1, COL22A1, GALNT5, CACNG3, ZNF324B, RAD51AP2, TMEM132B, PNPLA8, TNNI3, GRM3, DELE1, VCP, RALGAPA2,
TNPO1, RNF152, ZNF775, CCDC57, BHMT, STKLD1, MID2, AQP4, TAS2R30, CACNA1I, SNAPC5, WDR45, CCDC159, SLC52A3, TMC4, ANKRD33B, CALM2, GRN, ZNF586, BOLA2B, HOMER2, TMPRSS7, LOC112694756, COL4A2, RBM44,
GABRB3, SLC16A1, SPTSSB, ATP5MK, ACACA, GBX2, CD19, GALR3, COBL, STK16, LRRC4B, CA12, BLOC1S2, IFT52, SYDE2, RNASE1, PDCD4, ELFN1, PCDH17, RHBDL1, ZNF428, FAM78A, PCDHA4, ZFAND2B, ATG4B,
VPS37D, ARHGAP28, SPESP1, SNRNP40, CLTRN, HINT3, CCND1, LAG3, ADK, LDAF1, PSENEN, AKNA

Decreased expression (124):
DGKG APOB BMX CARD6 DNMT3L KLHL34 MYRF DGAT2L6 TTC39C SYNPO2L CELF6 KCNE2 CLNK POPDC2 SPON2 NR4A3 PLA2G10 NRG2 TM6SF1 SPATA22 ADPRHL1 DNAAF8 SLC22A1 SLC25A34 CYP3A4
NKX6-2 ABLIM3 SPAAR SERPINB8 C1QTNF12 ACP4 H4C12 GCOM1 GPRASP3 RBFOX3 ATXN7L2 ZC3H11A RNFT2 CETN2 COX6B1 C6orf120 ENKUR C5orf58 RPL36 SLC41A3 SEPTIN10 RAD9A TAF5 NTNG2 PPP3R1
STARD3 RPS21 EBPL PPIL4 NDUFA8 USP38 ATP5F1D UBTD1 SEPTIN2 NSMF BIN3 AGTPBP1 UBA1 KIF1B PCDHB16 ANKRD35 MRPL45 RPL36AL PTPRF SF3A2 IDUA SLC3A1 ZFP36 HIGD1B RPS19BP1
GIT2 TBC1D7-LOC100130357 ABCF1 POFUT1 BPNT2 GON4L MSRB3 MYO18B SBK1 TYW1 SFXN2 VENTX LARP6 SCFD2 PROS1 RBM8A PRSS48 TFIP11 MRFAP1 DNAI4 RHBDL2 MRPL3 AFF2 EMP3 PPME1
TRPM7 STON1 GCFC2 RBBP7 BOC NATD1 COPS6 FIS1 ZC2HC1C PEMT MRPS25 SRRM1 MRNIP BGLAP WASHC1 SMS BRAP SRP68 IGF1R ZNF93 CPNE1 PARP11 SRP14 RAC1
